Organism: Homo sapiens
Source: Enrichr library HDSigDB Human 2021
Set type: gene signatures collected for Huntington's disease research
Resource: https://www.hdinhd.org/

Genes (534):
AASS, ABAT, ABCB8, ABCD1, ABHD12, ABHD14A, ABHD16A, ABHD18, ACAD10, ACAD9, ACADSB, ACO1, ACSF3, ACSM1, ACY1, ADH5, ADHFE1, ADK, ADSL, ADSS1, AFMID, AGA, AGMAT, AGXT2, AIFM1,
AKR1C1, AKR1C2, AKR1C3, AKR1C4, AKR1D1, AKR1E2, ALDH1A1, ALDH1B1, ALDH1L1, ALDH4A1, ALDH5A1, ALDH6A1, ALDH7A1, ALDH8A1, ALDH9A1, ALG6, ANAPC11, ANAPC5, ANGPTL3, ANXA6, AP1S1, APOF, APOL1, APOL2, APOL3,
APOL4, AQP11, AQP4, AQP9, ARF5, ARG1, ARHGEF37, ARHGEF9, ARSK, AS3MT, ASCC1, ASGR1, ASNSD1, ASPA, ASPSCR1, ASRGL1, ATAD3A, ATAD3B, ATAD3C, ATG10, ATG5, ATG7, ATP5IF1, ATP6V0A1, ATP8B5P,
AUH, BABAM2, BCAP29, BCKDHB, BDH2, BHMT2, BLOC1S6, BLVRA, BORCS7, BPHL, BRD7, CA3, CA5A, CAB39L, CABCOCO1, CASP7, CATSPER2, CCDC159, CCL15, CCL23, CCNC, CCS, CD1D, CD59, CEBPE,
CEBPZOS, CELA1, CENPM, CENPX, CES2, CFAP126, CHRNE, CIDEB, CISD3, CLCN1, CLCN2, CMBL, CMC1, CNPY2, CNTRL, COMMD3, COMMD4, COPZ2, COQ4, COQ7, COX14, CPM, CPPED1, CPS1, CPSF3,
CPSF4L, CR1, CR1L, CRYL1, CRYZ, CRYZL2P, CTH, CTNNA1, CTSO, CYB5A, CYB5R3, CYP17A1, CYP1A1, CYP1A2, CYP20A1, CYP2B6, CYP2C18, CYP2C19, CYP2C9, CYP2D6, CYP2D7, CYP2J2, CYP4F11, CYP4F12, CYP4F2,
CYP4F3, D2HGDH, DAP3, DARS1, DBT, DCAF12L1, DCAF12L2, DCXR, DEGS1, DERA, DGLUCY, DHRS7B, DIS3L2, DLD, DMGDH, DPYD, DPYS, DRC8, DRC9, DTD1, DYNLT3, EBP, ECHS1, EEF1AKMT1, EFNA5,
ELL3, EMC9, ERAL1, ETFRF1, EXD2, EXOSC7, F11, F7, FAH, FAHD2A, FAHD2B, FARS2, FBP1, FGGY, FIG4, FIRRE, FLACC1, FTCD, FUOM, FUZ, FXYD7, GAMT, GATB, GCAT, GCDH,
GCH1, GFM1, GINS1, GLS2, GLT1D1, GNMT, GNPAT, GOLT1A, GOSR1, GOT1, GPCPD1, GPHN, GPLD1, GPT, GRID1, GRIK5, GSKIP, GSTA1, GSTA2, GSTA3, GSTA5, GSTO2, GSTT1, GSTZ1, GUF1,
GULOP, GYPC, GZF1, HAAO, HADH, HAT1, HAUS1, HAVCR1, HDAC10, HDAC3, HEBP1, HGD, HGFAC, HIBADH, HIBCH, HINT3, HMGN2, HNMT, HPD, HPF1, HSD3B1, HSD3B2, HSPA9, HTRA4, IDH3G,
IDO2, IDUA, IFT27, IFTAP, IKBKB, IL1RAP, IMMT, ISCA2, ISOC1, ISOC2, ITGB3BP, IVD, IYD, JKAMP, KIFAP3, KLF1, KPTN, KRT8, KXD1, LACTB2, LAMB3, LAMP2, LANCL2, LAP3, LCLAT1,
LECT2, LHPP, LIMD2, LRRC19, LRRC40, LRRC61, LRTM1, LUC7L2, LYPLAL1, M6PR, MACROD1, MAFG, MAN2C1, MAOB, MAP2K3, MASP2, MAT1A, MCCC1, MCCC2, MFN2, MGMT, MIPEP, MMACHC, MMUT, MND1,
MPDU1, MPND, MPST, MPV17L, MPV17L2, MRPL23, MRPL27, MRPL40, MRPL54, MRPS16, MSH5, MSL3, MSRB2, MST1, MST1L, MTCH1, MTERF1, MTHFD1, MTHFS, MTHFSD, MTLN, MYLK, MYO1B, NAA35, NADSYN1,
NARS2, NAT9, NCAM2, NDRG2, NDUFAF3, NDUFAF7, NDUFS1, NEB, NIPSNAP1, NIT1, NME4, NOL3, NQO1, NSUN6, NUBPL, NUDT1, NUDT12, NUDT9, OAT, OCIAD1, OLFM3, OPA1, OSGEP, OTC, P2RX3,
PAH, PAOX, PAPSS2, PBLD, PCBD1, PCCA, PCCB, PDCD6, PDHA1, PDHA2, PDK2, PECR, PEX12, PEX7, PHYHD1, PIGL, PIPOX, PITRM1, PLA1A, PLPPR2, PLSCR1, PM20D1, PNPLA7, POLR3GL, PON1,
PPARGC1A, PPDPF, PPIF, PPP1R1B, PPP1R9A, PRDX3, PRDX6, PRELID1, PRNP, PRODH, PRR13, PRSS36, PRXL2A, PSMG2, PTGR2, PUM3, PXMP2, QDPR, QPRT, RAB10, RAB14, RAB23, RAD23A, RAD9B, RARRES2,
RDH16, RDH5, RDM1, RGL2, RGN, RNF149, ROPN1L, RPA1, RPGRIP1, RSRC1, RSRC2, RUSF1, RWDD2B, SAMM50, SARDH, SDC2, SDF4, SDHA, SDHD, SDS, SELENBP1, SERHL, SERHL2, SERPINA1, SERPINB1,
SERPINC1, SERPINF1, SF3B2, SFXN1, SFXN2, SH3GLB2, SHLD1, SHMT1, SHMT2, SHPK, SIRT5, SLC15A5, SLC22A4, SLC23A1, SLC25A11, SLC25A21, SLC26A1, SLC28A1, SLC2A5, SLC33A2, SLC38A3, SLC38A4, SLC47A1, SLC47A2, SLC49A3,
SLC50A1, SLC67A1, SLC6A12, SLC7A2, SLCO2B1, SNX9, SORBS3, SPC24, SPP2, SQOR, SRBD1, SRI, STAP2, STARD5, SUCLA2, SULF2, SULT1A1, SULT1A2, SULT1A3, SULT1A4, SULT1B1, SULT1D1P, SULT2A1, SUN3, SVIP,
SYS1, TCEA3, TCN2, TDO2, TECR, THA1P, THEM7P, THNSL2, TIMM21, TLCD2, TMEM129, TMEM14A, TMEM14B, TMEM14C, TMEM14DP, TMEM14EP, TMEM179B, TMEM220, TMEM86B, TMPRSS4, TMPRSS9, TPD52L1, TPI1, TPK1, TPMT,
TPRG1L, TRAP1, TRAPPC1, TRAPPC6A, TRMT2B, TST, TTC38, TTC39C, TUSC3, TXNRD2, UBE2B, UBL7, UBXN8, UGT2A3, UPB1, UQCC3, UROC1, USP50, VDAC1, VDAC2, VPS28, WDR83, XRCC4, XRCC5, XRCC6,
YIF1A, YIF1B, YIPF1, ZAP70, ZBTB48, ZDHHC4, ZMAT1, ZRANB3, ZSWIM7

Gene list: Liver RNA M9 Module (Magenta) PMID26900923
Study: PMID:26900923
